GSE202434,GSE202438 3 V 1 TALAZOPARIB HUMAN
Homo sapiens, Enrichr library RummaGEO DrugPerturbations 2025

Study: GSE202434, GSE202438
Set type: genes differentially expressed after treatment with a drug or compound
Resource: https://rummageo.com/

Up-regulated or higher (760):
AATF, ABHD2, ABLIM3, ABRACL, ABTB2, ACHE, ACOX2, ACTN1, ACVR1, ADAM19, ADAM9, ADGRF4, ADGRG1, ADORA2B, ADRA1B, AGO2, AHR, AKAP13, AKR1B1, AKT3, ALDH1A3, ALKBH8, AMOTL1, ANKLE2, ANKRD33B,
ANPEP, ANTXR2, ANXA1, ANXA5, AP1M1, APBB1, APEX2, APOL1, APOL2, APOL6, AREG, ARF3, ARF6, ARHGAP17, ARNT2, ARPC2, ARRDC2, ARSI, ASAP2, ASB1, ASXL1, ATG16L1, ATG16L2, ATL1, ATP1A4,
ATP1B3, ATP8B1, ATP8B2, ATP9A, B2M, B3GNT5, B4GALT5, BAZ1A, BCL10, BCL2A1, BEX3, BHLHE40, BICDL1, BIRC3, BMAL2, BMERB1, BMF, BMP6, BPGM, BRCA1, BRIP1, BTAF1, BTN2A1, BZW1, C1orf52,
C1QL1, C2CD3, C3orf52, CAB39, CACNG6, CALD1, CALM1, CAMK1D, CAMSAP1, CAPN2, CARMIL1, CAVIN1, CBFB, CCDC33, CCDC68, CCDC9B, CCL2, CCL5, CCN2, CCND1, CCND3, CCNE1, CCNE2, CD40, CD44,
CD55, CD58, CD59, CD68, CD83, CD9, CDC25A, CDC42BPB, CDC42SE1, CDC45, CDC6, CDCA5, CDCP1, CDH2, CDK12, CDKN2AIP, CDPF1, CEBPB, CEMIP2, CEP128, CEP170B, CFH, CHAF1A, CHAF1B, CHD4,
CHST11, CHST14, CHST15, CHST7, CLCF1, CLDN1, CLIP2, CLMP, CLN6, CLSTN1, CMPK2, CMTR1, CNKSR3, CNTNAP3, COL5A1, COL7A1, CORO1C, CORO6, COTL1, CPA4, CREB3L4, CRISPLD2, CRY1, CSF1, CSGALNACT1,
CSNK1E, CSRNP1, CSRP1, CSRP2, CST1, CST4, CTBS, CTNNB1, CTPS1, CTSA, CTSC, CTSL, CTSV, CTTNBP2NL, CX3CL1, CXCL1, CXCL8, CYBRD1, CYFIP1, CYP1B1, CYP26B1, CYP27B1, CYP2S1, DAAM1, DAB2,
DCBLD2, DDAH1, DDIAS, DDX24, DDX5, DENND3, DGCR8, DGKD, DHDDS, DHX34, DIP2B, DKC1, DKK3, DLG5, DLST, DNAAF9, DNAJB1, DNMBP, DNMT1, DOCK4, DOP1B, DPF1, DRD1, DSC3, DSCC1,
DSG2, DST, DTL, DUSP11, DUSP5, DYNC1H1, DYNLT4, E2F7, ECE1, EDC3, EEIG1, EEPD1, EGFR, EGR1, EHBP1L1, EHD1, EHD4, EIF1AD, ELF4, ELMOD1, EML1, EML6, EMP1, EMP2, ENC1,
EPHB2, EPN2, ERAP1, EREG, ESYT1, ETS1, ETS2, ETV4, EXO1, EZR, F13A1, F2R, F2RL1, F2RL2, F8A1, FAM111A, FAM111B, FAM219A, FAM3C, FAM43A, FANCA, FANCD2, FANCI, FASN, FBXO32,
FBXO48, FEN1, FERMT2, FHL2, FIGNL1, FILIP1L, FJX1, FKBP1A, FLG, FLNA, FMNL3, FOSL1, FOSL2, FOXC2, FOXD1, FOXK1, FRMD5, FRMD6, FSTL1, FSTL3, FXYD5, GABBR1, GALP, GBP2, GBP4,
GCH1, GDAP1, GFPT2, GINS1, GINS3, GJD3, GLG1, GLIPR1, GLYAT, GMNN, GNAI2, GNG5, GNL1, GPAT4, GPATCH2L, GPATCH8, GPD2, GPR107, GPR176, GPRC5A, GPRIN1, GRB10, H3-3B, HAS3, HASPIN,
HAUS5, HBEGF, HDAC9, HECW2, HELZ2, HERC2, HIPK2, HIVEP1, HIVEP2, HLA-A, HLA-B, HLA-C, HLA-E, HMGA1, HMGA2, HNMT, HNRNPAB, HPSE, HUWE1, ICAM1, ICOSLG, IER3, IFFO2, IFI27L2, IFIH1,
IFIT1, IFIT2, IFIT3, IFNGR2, IGF2, IGF2R, IGFBP4, IGFBP7, IGSF3, IL17RB, IL18, IL27RA, IL31RA, IL33R, IL4R, IL6R, IL6ST, INAFM2, INHBA, IRAK2, IRF1, ISCU, ITGA2, ITGA3, ITGA5,
ITGAM, ITGAV, ITPKA, ITPKB, ITPR3, ITPRIPL2, JAG1, JCAD, JUN, KCNS3, KCTD11, KCTD5, KIF7, KLC1, KLC3, KLF10, KLF4, KLHL42, KMO, KPNA2, KRT7, KRT80, KRT86, KSR1, LACTB,
LAMA4, LAMB1, LAMC2, LANCL2, LASP1, LAYN, LGMN, LHX1, LIF, LIMA1, LIPG, LMO7, LOC102724428, LRP10, LRRC8C, LSR, LTBP1, LUZP1, LXN, MACROH2A2, MAFG, MAGT1, MALL, MAMLD1, MANSC1,
MAP1B, MAP2K3, MAP3K1, MAP3K5, MAP4, MAP7D1, MAPK1IP1L, MARS2, MARVELD1, MASTL, MAT2A, MCL1, MCM10, MCM3, MCM4, MCM8, MCOLN3, MEAK7, MEIS3, MELK, MGME1, MICAL2, MLH1, MMP7, MOGAT2,
MORC4, MOSMO, MSN, MTHFD1, MTMR1, MTURN, MTUS1, MVP, MXD1, MYADM, MYCBP2, MYEOV, MYH10, MYO10, MYO1B, MYOF, MYPN, NAA30, NAB1, NABP1, NAGK, NAT8, NAV2, NAV3, NBDY,
NCAPG, NCEH1, NEDD4L, NF2, NFATC1, NFATC2, NFATC2IP, NFKB1, NFKB2, NFKBIA, NFKBIE, NGEF, NINJ1, NOCT, NOG, NOMO2, NOP56, NPAS2, NPTX1, NRG1, NRM, NRP1, NT5E, NTN4, NUAK2,
NUP153, NUP205, NUP62CL, NXF1, OAS2, OAS3, OASL, OGT, OLFM2, OSBPL7, OTUB2, OXTR, P4HA3, PABIR2, PALM2AKAP2, PANX1, PAPSS2, PARP14, PCBP1, PCDHGC3, PCNA, PDGFB, PDK4, PDLIM7, PDPK1,
PEG10, PGM2L1, PGRMC1, PHF1, PHLDA1, PISD, PLA2R1, PLAAT4, PLAU, PLBD2, PLEK2, PLEKHA4, PLEKHG3, PLEKHO2, PLP1, PLP2, PLPP1, PLPP3, PMAIP1, PMEPA1, PNKD, PODXL, POLA1, POLA2, POLE2,
POTEF, PPIB, PPIF, PPL, PPP1R11, PPP1R18, PPP3CA, PREX1, PRKCD, PRNP, PROCR, PRPS1L1, PRSS23, PRSS3, PSMC5, PTPN1, PTX3, PVR, PXDC1, PYDC1, PYGB, RAB15, RAB27A, RAB36, RABGEF1,
RAD18, RAD51, RAD54L2, RAP2C, RASAL2, RASD2, RBMS1, RBP4, RECQL, RELB, RFC3, RFC5, RFWD3, RIGI, RIN1, RNASEH2A, RNF111, RNF19B, RNF4, RORA, RPN2, RRAD, RRM1, RRM2, RRP12,
RRP8, RRS1, RTKN, S100A11, SAMD4A, SBDS, SCARA3, SCD5, SCG2, SCUBE3, SDC3, SDC4, SEC14L1, SEC14L2, SEC61A1, SECTM1, SELENOW, SEMA3A, SEMA4C, SEMA7A, SEPTIN8, SERINC1, SERINC3, SERPINE1, SEZ6L2,
SFRP1, SFXN3, SGMS2, SH2B3, SH3BGRL3, SH3RF1, SHC1, SHH, SHISA2, SIPA1L2, SIX4, SLBP, SLC20A1, SLC23A1, SLC35E4, SLC35F2, SLC38A1, SLC39A7, SLC4A7, SLC71A2, SLF1, SLFN13, SMC1A, SMPD1, SMURF1,
SNX9, SOCS1, SOCS2, SOCS3, SOCS6, SOD2, SORL1, SPARC, SPATA13, SPDL1, SPOCD1, SPOCK1, SPRED2, SPRY2, SPRY4, SPTBN1, SQOR, SRC, SRPX2, SRSF2, SRSF5, SRXN1, STAT1, STBD1, STING1,
STMN3, STRIP2, STT3A, STX11, SUSD5, SVIL, SYNE1, SYNE2, SYNJ1, SYNJ2, SYNM, TBC1D10A, TCF19, TCF7, TDRD7, TECPR2, TFAP2C, TGFB3, TGFBI, TGM2, THBS1, THBS3, THSD4, TIAM1, TIAM2,
TICAM1, TICRR, TIMP1, TIPARP, TJP2, TLN2, TLR6, TM4SF1, TMEM131, TMEM131L, TMEM156, TMEM40, TMEM43, TMEM51, TMOD1, TMSB15C, TMT1B, TNFAIP2, TNFAIP3, TNFRSF10B, TNFRSF12A, TNFRSF19, TNFRSF1B, TNFRSF21, TNFSF10,
TOMM34, TOR1A, TPBG, TPM4, TPPP3, TRAF1, TRAF3, TRAM2, TRIB1, TRIM21, TRIM26, TRIM27, TRIM35, TRIM47, TRIO, TRPA1, TSPAN18, TSPAN3, TUBA1A, TUBA1C, TUBB, TUBB2A, TUBB2B, TXNIP, UBASH3B,
UBE2C, UBE2V1, UBR7, UHRF1, USP11, VCL, VMP1, VPS18, VRK1, VSIR, VWA7, WARS1, WASF2, WDHD1, WDR1, WDR20, WDR44, WEE1, WLS, WNT7B, XPO6, YLPM1, YTHDF1, YWHAG, ZFP36L2,
ZFYVE27, ZNF121, ZNF267, ZNF436, ZNF530, ZNF609, ZNF697, ZNFX1, ZSWIM4, ZYX

Down-regulated or lower (416):
GTF2H1, TLCD1, RNF10, MRPS14, CHCHD3, GK5, RPS25, XPOT, DNPH1, MRGBP, IDI1, INHBB, NDUFS2, SDHAF4, IAH1, NDUFA12, CPPED1, SPTSSB, CUEDC2, IGFBP2, MATCAP2, PDCD5, HOXC12, CDV3, MUSK,
LPCAT3, GAS2L3, SSRP1, DPCD, TMEM9, ATP5F1B, SLITRK6, UQCRH, RNF144A, AURKA, NIPSNAP2, COX7A2, CDC42EP4, CDK15, FBXO25, HOXB6, HOXB3, ECH1, DHCR7, CCNB1, ANP32A, MRPS16, ZMYND8, SOAT2, SNRPC,
NDUFB10, ADIPOR1, TMEM26, PCYT2, ESD, NHLRC4, POLR2H, TMEM120A, CCNG1, PCBD1, WSB2, TMEM97, ESRP2, MIX23, ST8SIA6, MFF, SF3B6, MPZL1, ZBTB5, HMGB2, KIF1A, EGLN3, LPIN1, ADGRL2, RPAIN,
FADS2, BRD8, ARL6IP4, TFCP2L1, CHKA, PRXL2A, EFNA3, PGF, GALM, PEDS1, SYDE1, TFDP2, RAD17, MRPL9, MID1IP1, MARCHF2, GPBP1L1, ALDOC, ADSL, TRIB3, SREBF1, SDHD, CDCA7L, MRPL24, CYS1,
METAP2, RNF130, TIMM17A, KANSL1, DZIP1, PPIA, EPB41L5, LRRC28, KDM5B, CREG1, TMSB4X, DCUN1D5, SC5D, SSR2, MTFR1L, MRPL47, ZNF639, PLCXD1, RPL35A, RAB26, GTF3A, GDE1, MKNK2, HMCES, ATP5MF,
ASRGL1, ATP5MC1, ANAPC7, PCDH7, MMAB, ACTL6A, CCM2L, LDLR, NUDT2, EXOSC1, CBX8, ERI3, DBI, ORC4, UTP18, PPM1H, FN3K, SMIM20, RP1L1, FDFT1, RPL39L, ZFAND4, PLS1, FRAT2, SH3D19,
PTGS1, ARRB1, LTAP1, RAB5B, SSU72, ENO2, C1QBP, VPS72, ZFX, QPRT, RAB4A, NDUFS5, AP3M1, NXPE3, TM7SF2, ANTXR1, OCLN, TOMM20, SCARB1, NDUFB4, PFKFB4, DCAF6, SLC25A13, FBXO44, DLAT,
GSTM3, TPD52, GPRIN2, ADPRH, KHDRBS3, AFAP1L2, DNASE2, LCORL, MRPL23, CKB, DDIT3, RNPEP, LAMTOR1, SCD, MPC2, FAM168A, GSE1, SMIM3, SUOX, FAM228B, MDFIC, ZFP64, AFMID, TMEM126B, CRABP2,
PCCB, MRPS15, RUMY1, TBCE, TAF9, TRIM13, HDAC4, KRT19, RPS23, BLTP2, SNRPE, COL11A1, ONECUT3, PHB2, BCL7A, C2orf76, NAXE, KANTR, FLOT1, TSNAX, PGM1, PEBP1, KNOP1, UBE2S, NME1,
DENND10, IDH2, LSAMP, RPSA2, KIF20A, CCDC167, CDH18, RCBTB1, PFDN6, NDUFS6, CYP51A1, ACSS2, QRSL1, SORBS1, FAM174B, WDR12, COQ3, MGST1, FAABTP, EIF5A2, CABLES1, ECI1, RIMKLA, SLPI, PACC1,
LPCAT2, EIF2D, GLUL, CIMAP3, CCDC85B, NTPCR, FAM53B, UQCC2, CACNA1H, H3-3B, NIPSNAP1, POLR2G, THSD7A, MRPS27, RPL30, BCHE, TOB1, FBXO17, LYPLAL1, MRPL51, COG7, SNAP47, CENPA, WT1, VPS36,
PCTP, ZNF32, SEMA3F, COX7B, FDPS, PSPH, SHTN1, MYL12B, FXR1, PPCS, METTL15, DEPTOR, TMEM135, ZNF385D, STARD4, TESMIN, ADM, MARCHF8, TARBP1, ZNF704, LGALS8, COX7C, GLB1L2, PIM2, NOL3,
RNF135, SNRPD2, ZNF695, PLCH2, PPP2R5A, SPRY1, MRPL11, NARS2, KRT18, ANAPC16, CARHSP1, RNF138, IARS2, PLPPR3, AGO4, ENSA, MRPL20, CFL2, KITLG, HOXB8, CDKN2C, BANK1, OSBPL10, CCNJ, JPT1,
SLC25A30, INSIG1, RNF187, TRIM6-TRIM34, SREBF2, EYA1, UBTD2, KCNJ2, ZNF174, ACACA, YBX1, DHX32, COQ8A, NEK2, SCCPDH, ECHS1, GOLT1A, HIKESHI, MRPS5, KLHL24, OSBPL1A, GNPAT, DHCR24, HOXB5, SS18,
CNIH4, COL5A2, IDH1, NTS, PRDX3, TMEM218, EPB41, KDM4B, AMN1, PTTG1, COG2, PPP1R1B, CCDC107, ZFYVE9, MTFR1, KRT10, ABHD10, HMGCR, MNT, ELF3, DYNLT2B, CD24, WASF1, LYRM4, TMEM183A,
CRYZ, PPFIBP2, EHD3, GGPS1, IMPACT, THOC7, MNMIP1, H2AC6, TTC38, MSMO1, SEMA3D, TYSND1, MRPL3, SOAT1, BCAS4, LRIG3, NUDT16L1, MVK, ABHD15, ACLY, GPX4, HMGCS1, ATP5MG, GNE, KLHL12,
RNF220, ADIPOR2, UQCRFS1, RUVBL1, EIF3I, CYB5A, OAZ1, BTNL9, USP28, SFXN4, AACS, CAPN12, BMP5, GNPDA1, HAX1, ERO1B
